Organism: Homo sapiens
Source: Harmonizome dataset Tahoe Therapeutics Tahoe 100M Perturbation Atlas
Set type: drug perturbation
Association: gene-drug perturbation associations by differential expression of gene following drug perturbation
Measurement: gene expression by RNA-seq

Increased expression (100):
IGFBP5, VEGFA, EGR1, IGFBP3, CCNL1, APLP2, VCL, FMN1, FOS, HSP90AB1, POTEF, ITPR2, HNRNPA1, COPA, PRRC2C, PPP1R15A, SLC2A3, PI15, MSN, SEMA3A, RAD51B, MCL1, ATP2B4, HILPDA, IER2,
PHC2, BRD2, VGF, PHLDA1, MYH9, TSC22D1, DCAF8, GPATCH2L, AHCYL2, VMP1, TPM3, TMTC2, LAMB1, EEF2, LUC7L3, DDX41, RERE, CYTH3, ENO2, RPL3, PDE4D, JUN, SERPINE1, EIF4G1, TPM4,
SET, YWHAG, ZFYVE16, ASH1L, PRKAR1A, SOX6, CTNND1, CALD1, WWTR1, B2M, CAMSAP2, TMED10, HDGF, SPARC, BPTF, AHR, P4HB, C1GALT1, FTL, NES, NFE2L1, ZNF146, STAU2, SRSF11, ARIH1,
FNBP4, SLC35F5, SETD5, HNRNPDL, SERPINA3, SYNE2, EHBP1, CEP350, SRRM2, PNN, FOSL1, TRIO, PLEKHA4, ANKRD17, LUC7L2, RPL21, MACF1, SFPQ, RBM8A, RABGAP1L, SERINC3, HLA-A, TMF1, WNK1, ERC1

Decreased expression (100):
- GAPDH (glyceraldehyde-3-phosphate dehydrogenase)
- SERPINE2 (serpin family E member 2)
- NAMPT (nicotinamide phosphoribosyltransferase)
- HIVEP3 (HIVEP zinc finger 3)
- HSPA5 (heat shock protein family A (Hsp70) member 5)
- TNFRSF19 (TNF receptor superfamily member 19)
- MAGI2 (membrane associated guanylate kinase, WW and PDZ domain containing 2)
- TNNC1 (troponin C1, slow skeletal and cardiac type)
- IFI16 (interferon gamma inducible protein 16)
- PITPNC1 (phosphatidylinositol transfer protein cytoplasmic 1)
- HIF1A (hypoxia inducible factor 1 subunit alpha)
- IFRD1 (interferon related developmental regulator 1)
- CHSY1 (chondroitin sulfate synthase 1)
- FMNL2 (formin like 2)
- MDGA2 (MAM domain containing glycosylphosphatidylinositol anchor 2)
- VIM (vimentin)
- ZMYND8 (zinc finger MYND-type containing 8)
- MDM2 (MDM2 proto-oncogene)
- UBR5 (ubiquitin protein ligase E3 component n-recognin 5)
- CDC73 (cell division cycle 73)
- FYN (FYN proto-oncogene, Src family tyrosine kinase)
- IGF1R (insulin like growth factor 1 receptor)
- CLMN (calmin)
- IER3 (immediate early response 3)
- IMMP2L (inner mitochondrial membrane peptidase subunit 2)
- LOC112694756 (uncharaterized LOC112694756)
- RBMS3 (RNA binding motif single stranded interacting protein 3)
- PDIA4 (protein disulfide isomerase family A member 4)
- FNDC3B (fibronectin type III domain containing 3B)
- EGLN1 (egl-9 family hypoxia inducible factor 1)
- ACTG1 (actin gamma 1)
- ESYT2 (extended synaptotagmin 2)
- COG5 (component of oligomeric golgi complex 5)
- NEDD4L (NEDD4 like E3 ubiquitin protein ligase)
- NLGN1 (neuroligin 1)
- RRBP1 (ribosome binding protein 1)
- PRELID2 (PRELI domain containing 2)
- ICAM1 (intercellular adhesion molecule 1)
- WDR45B (WD repeat domain 45B)
- OSMR (oncostatin M receptor)
- TMEM123 (transmembrane protein 123)
- MKLN1 (muskelin 1)
- BABAM2 (BRISC and BRCA1 A complex member 2)
- ARL6IP1 (ARL6 interacting reticulophagy regulator 1)
- OGA (O-GlcNAcase)
- TM4SF1 (transmembrane 4 L six family member 1)
- BBX (BBX high mobility group box domain containing)
- CAV1 (caveolin 1)
- ATXN1 (ataxin 1)
- WSB1 (WD repeat and SOCS box containing 1)
- S100A6 (S100 calcium binding protein A6)
- PGK1 (phosphoglycerate kinase 1)
- GPC6 (glypican 6)
- PTK2 (protein tyrosine kinase 2)
- ZNF292 (zinc finger protein 292)
- SDC2 (syndecan 2)
- NDRG1 (N-myc downstream regulated 1)
- BACE2 (beta-secretase 2)
- KMT2C (lysine methyltransferase 2C)
- CDK14 (cyclin dependent kinase 14)
- PLA2G4A (phospholipase A2 group IVA)
- TBC1D22A (TBC1 domain family member 22A)
- ERO1A (endoplasmic reticulum oxidoreductase 1 alpha)
- HELZ (helicase with zinc finger)
- SLC5A3 (solute carrier family 5 member 3)
- GBE1 (1,4-alpha-glucan branching enzyme 1)
- SPRED1 (sprouty related EVH1 domain containing 1)
- NPR2 (natriuretic peptide receptor 2)
- GSN (gelsolin)
- VGLL4 (vestigial like family member 4)
- TAS2R14 (taste 2 receptor member 14)
- SNTB1 (syntrophin beta 1)
- GNAS (GNAS complex locus)
- IL1RAP (interleukin 1 receptor accessory protein)
- ANXA5 (annexin A5)
- PAN3 (poly(A) specific ribonuclease subunit PAN3)
- GNAQ (G protein subunit alpha q)
- RPS6KA3 (ribosomal protein S6 kinase A3)
- FOXJ3 (forkhead box J3)
- PHF21A (PHD finger protein 21A)
- CTTNBP2 (cortactin binding protein 2)
- BIRC2 (baculoviral IAP repeat containing 2)
- SMAD3 (SMAD family member 3)
- FUS (FUS DNA/RNA binding protein)
- NAV2 (neuron navigator 2)
- KDM3A (lysine demethylase 3A)
- SLC25A36 (solute carrier family 25 member 36)
- ARID2 (AT-rich interaction domain 2)
- TAC4 (tachykinin precursor 4)
- ABTB2 (ankyrin repeat and BTB domain containing 2)
- NPEPPS (aminopeptidase puromycin sensitive)
- AHNAK (AHNAK nucleoprotein)
- PCDH7 (protocadherin 7)
- OXR1 (oxidation resistance 1)
- AKAP12 (A-kinase anchoring protein 12)
- USP3 (ubiquitin specific peptidase 3)
- RAD21 (RAD21 cohesin complex component)
- NHSL1 (NHS like 1)
- MT2A (metallothionein 2A)
- PIK3C2A (phosphatidylinositol-4-phosphate 3-kinase catalytic subunit type 2 alpha)

Gene list: Vitamin K4_C32
Vitamin K4 perturbation in C32 cell line (Tahoe Therapeutics)
